CRCGN016_MCF10A.WT.HP_24H:I03
Homo sapiens, Harmonizome dataset Carcinogenome Chemical Perturbation Carcinogenicity Signatures

methoxychlor 11.22 um perturbation at 24 h in MCF10A.WT.HP (Carcinogenome)

Set type: small molecule perturbation
Association: gene-small molecule perturbation associations by differential expression of gene following small molecule perturbation
Measurement: gene expression by L1000 assay

Increased expression (5):
ACAA1, KIF5C, DCUN1D4, RTN2, TFAP2A

Decreased expression (10):
MSMO1, TXNDC9, DIPK1A, COG2, RPS6KA1, PSIP1, HACD3, HMGCS1, HMGCR, FPGS
